# LAMB1

Organism: Homo sapiens
Source: CM4AI KOLF21J CRISPRi Gene Perturbation Atlas, Harmonizome

Up-regulated genes (227):
ACE2 ACKR1 ACOT4 ACP4 AIRE ALPK2 AMBP AMIGO1 ANKRD40CL ANTXR2 APBB3 APOB AQP3 AQP7 ARHGEF38 ATP2B3 AVP B3GNT3 BANF2 BCAT1 BOLA2 C19orf67 C4BPA CABP4 CALHM5
CCDC87 CD300A CDCP2 CEACAM16 CEACAM8 CELF5 CFAP47 CH25H CHRNB4 CIMIP7 CLDN16 CLPTM1 CLRN1 COL22A1 COL5A2 COL6A6 COPG2 CPLX2 CRIP1 CRISP1 CRYBG1 CTRB2 DAO DCAF4L1 DES
DIO1 DRC5 EFCC1 EMILIN1 ENO4 EPB42 ERAP2 ETV3L FAM222A FAM9B FANCI FBXO25 FBXO39 FBXO47 FITM1 FMO2 FPR1 FSD2 GDNF GFRAL GGCX GJB5 GLIPR1L2 GOLGA8N GOLGA8O
GPR20 GSTM5 GTSE1 GZMM HBA2 HCN2 HES1 HHATL HMGA2 HP HRH1 HSPA1L IFNA2 IGSF6 IL16 INHBA INSYN1 ISL2 ITGB1BP1 KCNA1 KCNJ4 KIAA2012 KISS1 KLK4 KLK5
KRT17 KRT86 LHX2 LILRA4 LMO1 LOC124909439 LORICRIN LPA LRCOL1 LRRC15 LRRC32 LRRC55 LRRC73 LRRC8E LSS MAGEH1 MCEE MEIG1 MEPE MNX1 MOV10L1 MS4A7 MTCL3 MUC13 MYADML2
MYH13 MYLK4 MYO1A NANOGNB NCAPH2 NEGR1 NOX3 NREP NRGN NSMCE1 NTNG1 NTRK2 NWD2 OR2A42 OR52I2 ORM1 OTOP2 PCDHB1 PCDHB7 PCDHGB2 PDE1B PDE7B PGCKA1 PGLYRP1 PGM5
PHF13 PNRC2 PRAM1 PRB1 PRKD2 PSKH2 RAB6D RAG1 RAMP3 RAPSN RASGRP3 RC3H2 RHCG RLN1 RP1 RPA4 RPE RPH3A RSAD2 RSPH6A RUFY4 SAMD15 SCAP SCO2 SDS
SEPTIN11 SERPINA10 SERPINB8 SERPINE3 SH3TC1 SHOX2 SIRPD SLC17A8 SLC19A3 SLC22A10 SLC30A4 SLC6A13 SMAD5 SMIM22 SPAG6 SPATA7 SPATA9 SPDYE6 SPIRE1 SRL SRMS SSTR5 STARD7 STRIP1 TBC1D28
TBC1D3L TCN1 TDRD1 TDRD5 TEX19 TEX52 TIMM10B TM4SF1 TMEM132C TMEM139 TMEM191B TMEM238L TMIE TRADD TRIM75 UCN UGT1A8 UGT2B4 URAD USP20 VASP WBP1 WDFY4 WNT8A ZDHHC20
ZMYND15 ZNF502
